Organism: Homo sapiens
Source: BioGRID ORCS
Library: Avana-4 (CRISPRn, knockout, Cas9)
Format: Pool, positive selection
Genes scored: 19632
Analysis: MaGeCK
Study: Arroyo JD (2016), PMID 27667664

Hits (191):
- COA7: Rank 1
- DARS2: Rank 2
- EARS2: Rank 3
- HSD17B10: Rank 4
- MIPEP: Rank 5
- NDUFA8: Rank 6
- NDUFC2: Rank 7
- NDUFS1: Rank 8
- GFM1: Rank 9
- MRPL20: Rank 10
- CHCHD4: Rank 11
- CLPP: Rank 12
- COA6: Rank 13
- COQ2: Rank 14
- GATB: Rank 15
- GFM2: Rank 16
- LARS2: Rank 17
- METTL17 (methyltransferase like 17): Rank 18
- MRPL12: Rank 19
- MRPL3: Rank 20
- MRPL33: Rank 21
- MRPS24: Rank 22
- NDUFA10: Rank 23
- NDUFB10: Rank 24
- NDUFB11: Rank 25
- NDUFB2: Rank 26
- NDUFB3: Rank 27
- NDUFB8: Rank 28
- NDUFC1: Rank 29
- RARS2: Rank 30
- RTN4IP1: Rank 31
- TFB1M: Rank 32
- AARS2: Rank 33
- CARS2: Rank 34
- COQ7: Rank 35
- FASTKD5: Rank 36
- HARS2: Rank 37
- MRPL18: Rank 38
- MRPS2: Rank 39
- MRPS6: Rank 40
- NDUFAF3: Rank 41
- NDUFAF7: Rank 42
- NDUFB9: Rank 43
- NDUFS2: Rank 44
- NDUFS5 (NADH:ubiquinone oxidoreductase subunit S5): Rank 45
- MRM3 (mitochondrial rRNA methyltransferase 3): Rank 46
- TIMMDC1: Rank 47
- YARS2: Rank 48
- YBEY: Rank 49
- NDUFA1: Rank 50
- NDUFA6: Rank 51
- SLC25A26: Rank 52
- PET117: Rank 53
- WARS2: Rank 54
- MTG2: Rank 55
- POLG: Rank 56
- FMC1: Rank 57
- MRPL28: Rank 58
- MRPS11: Rank 59
- NDUFS8: Rank 60
- IBA57: Rank 61
- TRUB2 (TruB pseudouridine synthase family member 2): Rank 62
- MRPL41: Rank 63
- NDUFA2: Rank 64
- NSUN4 (NOP2/Sun RNA methyltransferase 4): Rank 65
- NDUFB7: Rank 66
- CYC1 (cytochrome c1): Rank 67
- UQCRB: Rank 68
- NDUFV2 (NADH:ubiquinone oxidoreductase core subunit V2): Rank 69
- GLRX5 (glutaredoxin 5): Rank 70
- MRPS22 (mitochondrial ribosomal protein S22): Rank 71
- TWNK: Rank 72
- MRPL38: Rank 73
- NDUFAF1: Rank 74
- RFK: Rank 75
- COX4I1: Rank 76
- ISCA2: Rank 77
- BCS1L: Rank 78
- LIPT1: Rank 79
- MRPS31: Rank 80
- GTPBP10 (GTP binding protein 10): Rank 81
- MRPL46 (mitochondrial ribosomal protein L46): Rank 82
- PRORP: Rank 83
- NDUFA11: Rank 84
- REXO2: Rank 85
- MRPS34: Rank 86
- YTHDF2: Rank 87
- PRKAA1: Rank 88
- MTPAP: Rank 89
- ACAD9: Rank 90
- COQ4: Rank 91
- NUBPL: Rank 92
- MTERF3: Rank 93
- MRPS25: Rank 94
- SSBP1: Rank 95
- NDUFB4: Rank 96
- PDSS2: Rank 97
- DMAC1: Rank 98
- ECSIT: Rank 99
- FARS2: Rank 100
- PDE12: Rank 101
- METTL14: Rank 102
- MRPL32: Rank 103
- BRD2: Rank 104
- MRPL16: Rank 105
- SCO1: Rank 106
- LETM1: Rank 107
- TARS2: Rank 108
- UQCRC2: Rank 109
- DDX28: Rank 110
- RPUSD4: Rank 111
- MARS2: Rank 112
- NDUFB6: Rank 113
- COX14: Rank 114
- NDUFS7: Rank 115
- COX19: Rank 116
- FOXRED1: Rank 117
- TFB2M: Rank 119
- NGRN: Rank 120
- MRPS35: Rank 121
- MTG1: Rank 122
- COX18: Rank 123
- HEMK2: Rank 124
- MRPS14: Rank 125
- PTCD1: Rank 128
- LYRM4: Rank 129
- MRPL51: Rank 130
- ATPAF2: Rank 131
- MRPL21: Rank 132
- SDHA: Rank 133
- NOA1 (nitric oxide associated 1): Rank 134
- NARS2: Rank 135
- ATP5F1C: Rank 136
- MCAT (malonyl-CoA-acyl carrier protein transacylase): Rank 137
- PRKAB1: Rank 138
- MRPL50: Rank 139
- COX6B1: Rank 140
- QRSL1: Rank 141
- NDUFAF5: Rank 142
- ELOF1: Rank 143
- TRMT5: Rank 144
- MRPS12: Rank 145
- ZNF680: Rank 146
- DMGDH: Rank 148
- COX7B: Rank 149
- COX6C: Rank 152
- MRPS5: Rank 153
- COX15: Rank 154
- MRM2: Rank 155
- MRPL13 (mitochondrial ribosomal protein L13): Rank 156
- MRPL55: Rank 157
- MTERF4: Rank 158
- MECR: Rank 159
- ZKSCAN2: Rank 160
- ISCA1: Rank 161
- ASL: Rank 162
- PYURF: Rank 165
- DAP3: Rank 166
- MRPS7 (mitochondrial ribosomal protein S7): Rank 167
- C1QBP: Rank 168
- LIAS (lipoic acid synthetase): Rank 169
- UQCR10: Rank 170
- EIF5AL1 (eukaryotic translation initiation factor 5A like 1): Rank 171
- FDXR: Rank 172
- COQ3: Rank 174
- CPSF4: Rank 176
- MALSU1: Rank 177
- ATP5F1B: Rank 178
- TACO1: Rank 179
- GATC: Rank 180
- KDSR: Rank 181
- COG2 (component of oligomeric golgi complex 2): Rank 182
- MRPL34: Rank 183
- NDUFB5: Rank 184
- STK11: Rank 185
- DLD: Rank 186
- MRPS16: Rank 187
- ACTR5: Rank 188
- CLDN3: Rank 189
- EME2: Rank 190
- ZNF682: Rank 191
- MEF2C: Rank 192
- SHFL: Rank 193
- COG5: Rank 194
- ATP5F1A: Rank 196
- RCC1L (RCC1 like): Rank 197
- MRPS26: Rank 198
- MPV17L2 (MPV17 mitochondrial inner membrane protein like 2): Rank 199
- SARS2: Rank 200
- COX7C (cytochrome c oxidase subunit 7C): Rank 201
- PNPT1: Rank 202

Screen: Cell-essential genes for growth in galactose in K-562, Galactose medium
Authors used Annexin V to select for dead cells and sequence them for enriched sgRNAs, thus using positive selection to identify cell-essential genes in galactose medium
Cells: K-562 (Chronic Myeloid Leukemia Cell Line)
Setup: Timecourse, 12 Days, Galactose medium
Phenotype: viability
